Gene set: CPC006 HEPG2 6H-vorinostat-10.0
Species: Homo sapiens
Database: Enrichr library LINCS L1000 Chem Pert
Set type: genes differentially expressed after treatment with a drug or compound
Resource: https://clue.io/

Up-regulated or higher (114):
- TEDC2 (tubulin epsilon and delta complex 2)
- PTMA (prothymosin alpha)
- ALAS1 (5'-aminolevulinate synthase 1)
- AKAP8L (A-kinase anchoring protein 8 like)
- C10orf95 (chromosome 10 open reading frame 95)
- CCNA2 (cyclin A2)
- LAMA3 (laminin subunit alpha 3)
- FRS2 (fibroblast growth factor receptor substrate 2)
- APOE (apolipoprotein E)
- DHRS7 (dehydrogenase/reductase 7)
- OSGIN1 (oxidative stress induced growth inhibitor 1)
- ZNHIT2 (zinc finger HIT-type containing 2)
- PLS1 (plastin 1)
- ZNF593 (zinc finger protein 593)
- CYP2A7 (cytochrome P450 family 2 subfamily A member 7)
- ZNF862 (zinc finger protein 862)
- BABAM2 (BRISC and BRCA1 A complex member 2)
- GNAQ (G protein subunit alpha q)
- WSB2 (WD repeat and SOCS box containing 2)
- AIRIM (AFG2 interacting ribosome maturation factor)
- BAX (BCL2 associated X, apoptosis regulator)
- APAF1 (apoptotic peptidase activating factor 1)
- HTR5A (5-hydroxytryptamine receptor 5A)
- ZNF783 (zinc finger protein 783)
- ATP5MG (ATP synthase membrane subunit g)
- RASGRP2 (RAS guanyl releasing protein 2)
- CREG1 (cellular repressor of E1A stimulated genes 1)
- AGRN (agrin)
- CRYGA (crystallin gamma A)
- GHR (growth hormone receptor)
- ARHGAP35 (Rho GTPase activating protein 35)
- ACOX1 (acyl-CoA oxidase 1)
- ATP6V1D (ATPase H+ transporting V1 subunit D)
- ANKRA2 (ankyrin repeat family A member 2)
- CD8B (CD8 subunit beta)
- HESX1 (HESX homeobox 1)
- ABR (ABR activator of RhoGEF and GTPase)
- CAPN9 (calpain 9)
- CRYGC (crystallin gamma C)
- PRAMEF11 (PRAME family member 11)
- ALDOB (aldolase, fructose-bisphosphate B)
- CCT8 (chaperonin containing TCP1 subunit 8)
- CCDC144A (coiled-coil domain containing 144A)
- ALG8 (ALG8 alpha-1,3-glucosyltransferase)
- DUSP7 (dual specificity phosphatase 7)
- CPOX (coproporphyrinogen oxidase)
- EI24 (EI24 autophagy associated transmembrane protein)
- MARS1 (methionyl-tRNA synthetase 1)
- BCL6 (BCL6 transcription repressor)
- ZNHIT6 (zinc finger HIT-type containing 6)
- GNAI3 (G protein subunit alpha i3)
- FGF8 (fibroblast growth factor 8)
- NPAS1 (neuronal PAS domain protein 1)
- RASA1 (RAS p21 protein activator 1)
- DICER1 (dicer 1, ribonuclease III)
- FUT1 (fucosyltransferase 1 (H blood group))
- AHCYL2 (adenosylhomocysteinase like 2)
- MAP3K4 (mitogen-activated protein kinase kinase kinase 4)
- ADSL (adenylosuccinate lyase)
- CPNE6 (copine 6)
- RAB3GAP2 (RAB3 GTPase activating non-catalytic protein subunit 2)
- DMTN (dematin actin binding protein)
- NFIB (nuclear factor I B)
- GRIP2 (glutamate receptor interacting protein 2)
- GOLGA1 (golgin A1)
- KIF3B (kinesin family member 3B)
- CD3E (CD3 epsilon subunit of T-cell receptor complex)
- QPCTL (glutaminyl-peptide cyclotransferase like)
- DDX27 (DEAD-box helicase 27)
- BLOC1S1 (biogenesis of lysosomal organelles complex 1 subunit 1)
- CLEC16A (C-type lectin domain containing 16A)
- KATNA1 (katanin catalytic subunit A1)
- PHGDH (phosphoglycerate dehydrogenase)
- ZNF91 (zinc finger protein 91)
- DHRS12 (dehydrogenase/reductase 12)
- TCF20 (transcription factor 20)
- ITGA10 (integrin subunit alpha 10)
- MELK (maternal embryonic leucine zipper kinase)
- SLC25A5 (solute carrier family 25 member 5)
- ZNF787 (zinc finger protein 787)
- ATXN2L (ataxin 2 like)
- WNT7A (Wnt family member 7A)
- COL18A1 (collagen type XVIII alpha 1 chain)
- RGS10 (regulator of G protein signaling 10)
- CCDC40 (coiled-coil domain 40 molecular ruler complex subunit)
- ZNF79 (zinc finger protein 79)
- CSPG4 (chondroitin sulfate proteoglycan 4)
- IMPDH1 (inosine monophosphate dehydrogenase 1)
- ULK2 (unc-51 like autophagy activating kinase 2)
- CA4 (carbonic anhydrase 4)
- CCND2 (cyclin D2)
- ARG2 (arginase 2)
- BLNK (B cell linker)
- TCTN3 (tectonic family member 3)
- MRPL24 (mitochondrial ribosomal protein L24)
- CRYGB (crystallin gamma B)
- GTF2H3 (general transcription factor IIH subunit 3)
- ZNHIT3 (zinc finger HIT-type containing 3)
- CCNA1 (cyclin A1)
- DYRK1B (dual specificity tyrosine phosphorylation regulated kinase 1B)
- PRAMEF12 (PRAME family member 12)
- FBXO24 (F-box protein 24)
- TRPM3 (transient receptor potential cation channel subfamily M member 3)
- ZSCAN12 (zinc finger and SCAN domain containing 12)
- DDX52 (DExD-box helicase 52)
- APOOL (apolipoprotein O like)
- HSPH1 (heat shock protein family H (Hsp110) member 1)
- ZYX (zyxin)
- EID1 (EP300 interacting inhibitor of differentiation 1)
- ETHE1 (ETHE1 persulfide dioxygenase)
- ZNF451 (zinc finger protein 451)
- H2AX (H2A.X variant histone)
- APBA1 (amyloid beta precursor protein binding family A member 1)
- DYRK2 (dual specificity tyrosine phosphorylation regulated kinase 2)

Down-regulated or lower (71):
ACTN4 ACTR2 ADAMTS8 ADCY2 ADM AGER ANKRD12 ANP32A APOA1 AQP9 ARHGAP25 ASGR1 ATP2C1 B3GALT1 BEX4 C2CD2 CASKIN2 CCDC93 CD81 CDK5RAP3 CHL1 CLN3 CRB1 CTRL CUL9
CXCR3 DAXX DCAF8 DDX3X DMAC2L DPYSL4 EP300 EPRS1 EPS8L2 ERAP1 EYA2 FGA FHL2 FOXG1 FPGT GM2A GPR137 GRID2 H3C8 HERC2P3 HILPDA INTS9 JMJD6 LBR LPGAT1
MAP2K5 METRN MYO1F NCR1 NOP56 PARP1 PDPK1 PRDX6 PUM2 RAB3GAP1 RB1 RFX5 SH3BP5 SLC27A3 STAT5B TDRD3 TGFB1 TOP2A TUBB6 WNT6 ZNF148
